Organism: Homo sapiens
Source: Harmonizome dataset LINCS L1000 CMAP Signatures of Differentially Expressed Genes for Small Molecules
Set type: small molecule perturbation
Association: gene-small molecule associations by differential expression of gene following small molecule perturbation
Measurement: gene expression by L1000 assay

Increased expression (120):
TNFRSF10B, UGDH, HSPH1, CDC42, NFIL3, SLC39A14, SOD2, PMAIP1, ZFP36, MBP, CXCL3, IL6ST, CACYBP, CXCL8, DUSP5, NR4A2, FOS, IFRD1, DHRS2, IER3, RGS2, PTP4A1, SLC2A3, CCL2, MSX1,
FKBP11, UFM1, MAP1LC3B, ZNF410, DDIT3, ATF4, BHLHE40, DDIT4, HSPA5, IGFBP5, PDGFC, BCL3, LIF, RELB, SCG5, CCL20, CLDN3, PLK2, EGR1, RND1, CD55, KLF2, DYRK3, CTH, HMOX1,
JUNB, PPP1R15A, UGCG, ARID4B, MAFF, PTX3, HSPA6, MT1X, PHLDA1, BTG2, JMJD6, KLF6, JUN, CDKN1A, HBEGF, MIR22HG, GDF15, SELE, ICAM1, EGR3, UAP1, DNAJB9, NAMPT, MMP1, MCL1,
CD83, IER2, CEBPB, ZFP36L1, ASNS, ANO1, JUND, ARMCX3, TNFAIP3, DUSP1, RHOB, ATF3, KLF10, 1060P11.3, DNAJB1, TNPO1, G0S2, SAT1, BAG3, NRIP1, TCN1, SERPINA3, SERP1, MS4A3, CXCL1,
BTG1, ARHGEF2, KDM5A, HERPUD1, ZBTB38, LCN2, SERPINH1, IER5, CXCL2, IL6, KLF4, BIRC3, VAPA, GEM, NR4A1, TIPARP, XBP1, FOSB, DNAJB2, MT1F

Decreased expression (24):
- PRUNE2 (prune homolog 2 with BCH domain)
- NEBL (nebulette)
- TPM1 (tropomyosin 1)
- SDC1 (syndecan 1)
- PXMP2 (peroxisomal membrane protein 2)
- COL1A2 (collagen type I alpha 2 chain)
- GPC4 (glypican 4)
- KCNMA1 (potassium calcium-activated channel subfamily M alpha 1)
- B3GNT1
- SPARC (secreted protein acidic and cysteine rich)
- PLCB4 (phospholipase C beta 4)
- ENAH (ENAH actin regulator)
- PRSS23 (serine protease 23)
- CXADR (CXADR cell adhesion molecule)
- CCND1 (cyclin D1)
- TFAP2B (transcription factor AP-2 beta)
- COL4A1 (collagen type IV alpha 1 chain)
- CXCL9 (C-X-C motif chemokine ligand 9)
- COL3A1 (collagen type III alpha 1 chain)
- GAL (galanin and GMAP prepropeptide)
- ASPH (aspartate beta-hydroxylase)
- CD8A (CD8 subunit alpha)
- AGTR1 (angiotensin II receptor type 1)
- SDC2 (syndecan 2)

Gene list: BRD-K16533489_-666_A375_6.0_h_10.0_um
